Set: CRCGN015_MCF10A_48H:F24
Species: Homo sapiens
Database: Harmonizome dataset Carcinogenome Chemical Perturbation Carcinogenicity Signatures
Description: 1h-1,2,3-benzotriazole 11.2 um perturbation at 48 h in MCF10A (Carcinogenome)
Set type: small molecule perturbation
Association: gene-small molecule perturbation associations by differential expression of gene following small molecule perturbation
Measurement: gene expression by L1000 assay

Increased expression (115):
- PCK2 (phosphoenolpyruvate carboxykinase 2, mitochondrial)
- DLK1 (delta like non-canonical Notch ligand 1)
- ANO10 (anoctamin 10)
- CCNL2 (cyclin L2)
- ASNS (asparagine synthetase (glutamine-hydrolyzing))
- NPL (N-acetylneuraminate pyruvate lyase)
- AGL (amylo-alpha-1,6-glucosidase and 4-alpha-glucanotransferase)
- GMPR2 (guanosine monophosphate reductase 2)
- TFRC (transferrin receptor)
- CERK (ceramide kinase)
- CYP27A1 (cytochrome P450 family 27 subfamily A member 1)
- TIMP2 (TIMP metallopeptidase inhibitor 2)
- MYG1 (MYG1 exonuclease)
- CD19 (CD19 molecule)
- VMP1 (vacuole membrane protein 1)
- FZD2 (frizzled class receptor 2)
- C5 (complement C5)
- CDK5RAP3 (CDK5 regulatory subunit associated protein 3)
- ADAMDEC1 (ADAM like decysin 1)
- MOSPD1 (motile sperm domain containing 1)
- PEG10 (paternally expressed 10)
- TNS3 (tensin 3)
- ETS1 (ETS proto-oncogene 1, transcription factor)
- SULT1A2 (sulfotransferase family 1A member 2)
- RIN2 (Ras and Rab interactor 2)
- AMMECR1 (AMMECR nuclear protein 1)
- APOC3 (apolipoprotein C3)
- FBXO21 (F-box protein 21)
- MMP2 (matrix metallopeptidase 2)
- EIF3D (eukaryotic translation initiation factor 3 subunit D)
- SGCE (sarcoglycan epsilon)
- LRRC8D (leucine rich repeat containing 8 VRAC subunit D)
- LOC102724560 (cystathionine beta-synthase like)
- CHIT1 (chitinase 1)
- ANPEP (alanyl aminopeptidase, membrane)
- SAP25 (Sin3A associated protein 25)
- GSTM2 (glutathione S-transferase mu 2)
- APOH (apolipoprotein H)
- SLC24A3 (solute carrier family 24 member 3)
- FFAR1 (free fatty acid receptor 1)
- TAC3 (tachykinin precursor 3)
- MTA1 (metastasis associated 1)
- RTL8A (retrotransposon Gag like 8A)
- CACNA2D2 (calcium voltage-gated channel auxiliary subunit alpha2delta 2)
- TRMT13 (tRNA methyltransferase 13)
- CDK3 (cyclin dependent kinase 3)
- APOA1 (apolipoprotein A1)
- IGF2 (insulin like growth factor 2)
- APOB (apolipoprotein B)
- S100G (S100 calcium binding protein G)
- TCL1B (TCL1 family AKT coactivator B)
- MCCC1 (methylcrotonyl-CoA carboxylase subunit 1)
- CACNA2D1 (calcium voltage-gated channel auxiliary subunit alpha2delta 1)
- RFNG (RFNG O-fucosylpeptide 3-beta-N-acetylglucosaminyltransferase)
- CLEC7A (C-type lectin domain containing 7A)
- LUM (lumican)
- FGFR2 (fibroblast growth factor receptor 2)
- NFE2 (nuclear factor, erythroid 2)
- GABRE (gamma-aminobutyric acid type A receptor subunit epsilon)
- ADGRE3 (adhesion G protein-coupled receptor E3)
- MARS1 (methionyl-tRNA synthetase 1)
- DNMT3A (DNA methyltransferase 3 alpha)
- GDAP1 (ganglioside induced differentiation associated protein 1)
- DEFA6 (defensin alpha 6)
- PIBF1 (progesterone immunomodulatory binding factor 1)
- SLC26A3 (solute carrier family 26 member 3)
- APLP1 (amyloid beta precursor like protein 1)
- SCAP (SREBF chaperone)
- SNAP25 (synaptosome associated protein 25)
- C4BPA (complement component 4 binding protein alpha)
- SLC7A7 (solute carrier family 7 member 7)
- PI4KA (phosphatidylinositol 4-kinase alpha)
- SNCB (synuclein beta)
- LMO4 (LIM domain only 4)
- TMCC2 (transmembrane and coiled-coil domain family 2)
- GATA4 (GATA binding protein 4)
- RAD21 (RAD21 cohesin complex component)
- EXOSC5 (exosome component 5)
- PLA2G4A (phospholipase A2 group IVA)
- MYO15A (myosin XVA)
- FOXL2 (forkhead box L2)
- KEL (Kell metallo-endopeptidase (Kell blood group))
- COL4A5 (collagen type IV alpha 5 chain)
- KIF18B (kinesin family member 18B)
- DCT (dopachrome tautomerase)
- EXT1 (exostosin glycosyltransferase 1)
- MS4A1 (membrane spanning 4-domains A1)
- PIH1D1 (PIH1 domain containing 1)
- ADGRA2 (adhesion G protein-coupled receptor A2)
- GTF2B (general transcription factor IIB)
- TRIB3 (tribbles pseudokinase 3)
- BUB1B (BUB1 mitotic checkpoint serine/threonine kinase B)
- AHSP (alpha hemoglobin stabilizing protein)
- CPB2 (carboxypeptidase B2)
- AARS1 (alanyl-tRNA synthetase 1)
- TMSB15C (thymosin beta 15C)
- SOCS1 (suppressor of cytokine signaling 1)
- CNTNAP1 (contactin associated protein 1)
- MNDA (myeloid cell nuclear differentiation antigen)
- COL13A1 (collagen type XIII alpha 1 chain)
- WWC3 (WWC family member 3)
- SNX11 (sorting nexin 11)
- DFFA (DNA fragmentation factor subunit alpha)
- DHRS2 (dehydrogenase/reductase 2)
- COL1A2 (collagen type I alpha 2 chain)
- NSG2 (neuronal vesicle trafficking associated 2)
- MGAM (maltase-glucoamylase)
- HTR1E (5-hydroxytryptamine receptor 1E)
- ROBO1 (roundabout guidance receptor 1)
- DEFA5 (defensin alpha 5)
- SPINK1 (serine peptidase inhibitor Kazal type 1)
- ACP5 (acid phosphatase 5, tartrate resistant)
- GPR20 (G protein-coupled receptor 20)
- TMEM100 (transmembrane protein 100)
- FNBP1L (formin binding protein 1 like)

Decreased expression (61):
HSPA1A, PGAM4, LAP3, KRT14, MELK, YTHDF1, GRPEL1, TM9SF3, KLHDC4, IFIT5, PDLIM1, SLC25A28, NFKB1, RELA, CAP1, TOR1A, TDRD7, SRSF9, TCTN3, CEBPZ, GLOD4, CLPP, HSPE1, RALA, SNRNP27,
C1GALT1, FAM222B, NENF, ALDH9A1, CUEDC2, ARL6IP5, PMPCA, PFKP, NDUFA8, HCFC2, VOPP1, OAS2, TSPYL4, ARPC5L, TSLIG3A, CDC123, SATB2, QDPR, GRWD1, TMEM9B, CCN2, TBC1D1, IFRD2, DNAJC1, SPAG1,
CTSW, TBC1D19, IFI44L, RPP30, BLVRA, KDSR, PHF11, CCT7, ATP6V0E1, TSPAN1, SEC61B
